BRD-A37735495_2-[(chloroacetyl)(4-fluorophenyl)amino]-N-cyclohexyl-2-pyridin-3-ylacetamide_HCC515_6.0_h_10.0_um
Homo sapiens, Harmonizome dataset LINCS L1000 CMAP Signatures of Differentially Expressed Genes for Small Molecules

Set type: small molecule perturbation
Association: gene-small molecule associations by differential expression of gene following small molecule perturbation
Measurement: gene expression by L1000 assay

Increased expression (71):
- 1060P11.3
- ADM (adrenomedullin)
- ASS1 (argininosuccinate synthase 1)
- ATF3 (activating transcription factor 3)
- ATP2B1 (ATPase plasma membrane Ca2+ transporting 1)
- AZGP1 (alpha-2-glycoprotein 1, zinc-binding)
- BLVRB (biliverdin reductase B)
- BNIP3L (BCL2 interacting protein 3 like)
- CHI3L1 (chitinase 3 like 1)
- COXFA4L2 (cytochrome c oxidase hypoxia associated subunit FA4L2)
- CXCR4 (C-X-C motif chemokine receptor 4)
- CYP1B1 (cytochrome P450 family 1 subfamily B member 1)
- DDIT3 (DNA damage inducible transcript 3)
- DDIT4 (DNA damage inducible transcript 4)
- DNAJB1 (DnaJ heat shock protein family (Hsp40) member B1)
- DNAJB2 (DnaJ heat shock protein family (Hsp40) member B2)
- DUSP2 (dual specificity phosphatase 2)
- EGLN3 (egl-9 family hypoxia inducible factor 3)
- EGR1 (early growth response 1)
- EIF1 (eukaryotic translation initiation factor 1)
- EML3 (EMAP like 3)
- FOSB (FosB proto-oncogene, AP-1 transcription factor subunit)
- FTH1 (ferritin heavy chain 1)
- GAS6 (growth arrest specific 6)
- GCLM (glutamate-cysteine ligase modifier subunit)
- GPNMB (glycoprotein nmb)
- HILPDA (hypoxia inducible lipid droplet associated)
- HLA-C (major histocompatibility complex, class I, C)
- HMOX1 (heme oxygenase 1)
- HSP90AB1 (heat shock protein 90 alpha family class B member 1)
- HSPA1A (heat shock protein family A (Hsp70) member 1A)
- HSPA6 (heat shock protein family A (Hsp70) member 6)
- HSPB8 (heat shock protein family B (small) member 8)
- HSPD1 (heat shock protein family D (Hsp60) member 1)
- HSPH1 (heat shock protein family H (Hsp110) member 1)
- IER5 (immediate early response 5)
- IFI27 (interferon alpha inducible protein 27)
- IGFBP2 (insulin like growth factor binding protein 2)
- JUN (Jun proto-oncogene, AP-1 transcription factor subunit)
- JUND (JunD proto-oncogene, AP-1 transcription factor subunit)
- KDM3A (lysine demethylase 3A)
- MAFF (MAF bZIP transcription factor F)
- MAGEA3 (MAGE family member A3)
- ME1 (malic enzyme 1)
- MSLN (mesothelin)
- MXI1 (MAX interactor 1, dimerization protein)
- NEAT1 (nuclear paraspeckle assembly transcript 1)
- NELL2 (neural EGFL like 2)
- NFIL3 (nuclear factor, interleukin 3 regulated)
- NQO1 (NAD(P)H quinone dehydrogenase 1)
- NR4A1 (nuclear receptor subfamily 4 group A member 1)
- PDE2A (phosphodiesterase 2A)
- PIR (pirin)
- PLIN2 (perilipin 2)
- PLPP3 (phospholipid phosphatase 3)
- PPP1R15A (protein phosphatase 1 regulatory subunit 15A)
- PTP4A3 (protein tyrosine phosphatase 4A3)
- RNMT (RNA guanine-7 methyltransferase)
- SEL1L3 (SEL1L family member 3)
- SERPINH1 (serpin family H member 1)
- SERTAD2 (SERTA domain containing 2)
- SLC1A3 (solute carrier family 1 member 3)
- SLC2A1 (solute carrier family 2 member 1)
- SLC75A1 (solute carrier family 75 member 1)
- SLC7A11 (solute carrier family 7 member 11)
- SNX11 (sorting nexin 11)
- SSBP2 (single stranded DNA binding protein 2)
- STC2 (stanniocalcin 2)
- TSC22D3 (TSC22 domain family member 3)
- VEGFA (vascular endothelial growth factor A)
- WT1 (WT1 transcription factor)

Decreased expression (51):
- ABCD3 (ATP binding cassette subfamily D member 3)
- ADD3 (adducin 3)
- ALDH1A1 (aldehyde dehydrogenase 1 family member A1)
- ANKRD46 (ankyrin repeat domain 46)
- ASPH (aspartate beta-hydroxylase)
- ATP6V0E2 (ATPase H+ transporting V0 subunit e2)
- BAZ1A (bromodomain adjacent to zinc finger domain 1A)
- BEX1 (brain expressed X-linked 1)
- BUB3 (BUB3 mitotic checkpoint protein)
- CAMK2N1 (calcium/calmodulin dependent protein kinase II inhibitor 1)
- CCNA2 (cyclin A2)
- CCR2 (C-C motif chemokine receptor 2)
- CD24 (CD24 molecule)
- CDC123 (cell division cycle 123)
- CEBPD (CCAAT enhancer binding protein delta)
- CRYBG1 (crystallin beta-gamma domain containing 1)
- CSGALNACT1 (chondroitin sulfate N-acetylgalactosaminyltransferase 1)
- CXCL5 (C-X-C motif chemokine ligand 5)
- DUSP6 (dual specificity phosphatase 6)
- GSPT2 (G1 to S phase transition 2)
- GZMB (granzyme B)
- HACD3 (3-hydroxyacyl-CoA dehydratase 3)
- HES1 (hes family bHLH transcription factor 1)
- IGFBP1 (insulin like growth factor binding protein 1)
- LAMB1 (laminin subunit beta 1)
- MAPT (microtubule associated protein tau)
- MGAT2 (alpha-1,6-mannosyl-glycoprotein 2-beta-N-acetylglucosaminyltransferase)
- MGP (matrix Gla protein)
- MYC (MYC proto-oncogene, bHLH transcription factor)
- PDSS1 (decaprenyl diphosphate synthase subunit 1)
- PEBP1 (phosphatidylethanolamine binding protein 1)
- PEG3 (paternally expressed 3)
- PLCB3 (phospholipase C beta 3)
- PLK1 (polo like kinase 1)
- PTCH1 (patched 1)
- RARRES1 (retinoic acid receptor responder 1)
- RGS2 (regulator of G protein signaling 2)
- S100A10 (S100 calcium binding protein A10)
- S100A8 (S100 calcium binding protein A8)
- SEPHS1 (selenophosphate synthetase 1)
- SERPINB5 (serpin family B member 5)
- SERPINE2 (serpin family E member 2)
- SPARC (secreted protein acidic and cysteine rich)
- TCN1 (transcobalamin 1)
- TFF1 (trefoil factor 1)
- TFPI (tissue factor pathway inhibitor)
- TGFBR2 (transforming growth factor beta receptor 2)
- TM4SF1 (transmembrane 4 L six family member 1)
- TNC (tenascin C)
- TSPAN8 (tetraspanin 8)
- VCAN (versican)
